Organism: Homo sapiens
Source: Harmonizome dataset Tahoe Therapeutics Tahoe 100M Perturbation Atlas
Set type: drug perturbation
Association: gene-drug perturbation associations by differential expression of gene following drug perturbation
Measurement: gene expression by RNA-seq

Increased expression (100):
ADAM10, TMSB4X, PDE4D, NFAT5, VCL, EGFR, IMMP2L, NBEA, AHNAK, GAPDH, SMYD3, DSCAM, PRELID2, HSPA5, PGK1, ZNF292, FLNB, ITGB1, SOX6, FOXP1, KDM3A, ENOX1, CAMTA1, CPED1, RBM39,
ZEB1, SCD, RTN4, DLG1, MINDY2, EIF4A2, ZFAND3, AGAP1, ERO1A, SSBP2, LDHA, RBMS3, INPP4B, EML4, HDAC9, PPP2R2A, ZBTB20, EFNA5, CACNB4, EEF1A1, CDC73, SPATS2L, JMJD1C, QKI, HDLBP,
GSK3B, CRIM1, NBAS, ECT2, PYGB, PTK2, PTBP2, LPP, B3GALT1, MSI2, DYNC1H1, NFIA, TBC1D5, NAMPT, TGFBR3, ADAM9, BIRC6, ENO1, TBC1D22A, VPS13A, EXOC6B, EXT1, ARID1B, NT5C2, UBC,
METTL15, YWHAE, TTC3, NCEH1, PUM2, PKM, PDGFC, GBE1, PTPRG, TJP1, ANKRD17, NUP58, HSP90B1, ZMYM2, PARD3, SBF2, NPM1, TAS2R14, NAP1L1, RAD21, OGA, MGAT5, TTC28, GNAQ, ARFGEF2

Decreased expression (100):
PTMA, RPS8, RPL35A, RPLP1, RPS6, RPL37A, RPS19, PFN1, CITED2, TMSB10, RPLP2, HSP90AA1, MT2A, RPL31, FTL, HSPB1, RPS17, LOC102724023, CENPF, VIM, POTEF, S100A9, RPL36, RPL18, RPL34,
RPS12, RPL7A, RPS13, TOP2A, NUCKS1, RPS16, RPL35, RPS25, RPS27, UBA52, RPS14, IGF2, PPDPF, TPI1, MKI67, PABPN1, SMC4, S100A4, FN1, RPL23, NDRG1, RPL12, RPL36A, HJURP, MPHOSPH10,
NAV2, GUK1, SET, RPL9, RPS3, NUCB2, SON, MYADM, SRRM1, RIPK2, RPL36AL, PTMS, SYDE1, RPL17-C18orf32, EEF1G, KIF2A, COX5B, HMGA1, ONECUT2, PTPRF, HMGB1, TOMM7, LAMTOR5, BRD8, SEC61G,
RPS10, TPT1, EEF1D, RPL27, APLP2, UQCRB, VEGFA, CBX6, HDGF, MAPK1IP1L, KIF5C, TOMM20, EEF1B2, CD109, CEBPZ, BMP4, NKAP, RPL19, ATP5MG, FLNA, S100A11, CES2, NFIX, TMBIM1, CDC20

Gene set: Monocrotaline_SNU-1
Monocrotaline perturbation in SNU-1 cell line (Tahoe Therapeutics)
